Organism: Homo sapiens
Source: Harmonizome dataset CM4AI KOLF21J CRISPRi Gene Perturbation Atlas
Set type: gene perturbation
Association: gene-gene perturbation associations by differential expression of gene A following perturbation of gene B
Measurement: gene expression by RNA-seq

Increased expression (257):
LRTM3, KLHDC8A, NTN5, CIDEC, KLHL6, PCDHA5, CFAP47, ACSM1, KRT20, GALNT15, NOD2, PDE7B, MMP3, ZNF467, CYP2D6, SLC22A14, A3GALT2, TEX26, WDR87, KCNK4, CHRNG, MSMP, LORICRIN, VWC2L, MILR1,
PAX8, SPINK6, DNASE1L2, UGT1A7, CDKN2B, WT1, RPEL1, GPR55, SLC46A2, NCF1, OR52H1, CEP295NL, SSTR3, HLA-DRB5, IL2RG, IL2RA, TAS2R13, BMP5, PTGS1, RTP3, PRDM1, SPAG6, ALDH8A1, RFPL3, LRRC61,
TRIM74, C3orf22, GNAT3, CD68, TTLL8, CLEC5A, ACVRL1, TRIM42, NEUROG3, S100A1, DDX53, DRC5, CYP2C9, C1QTNF9B, ABCC11, IQCF1, MYEOV, SERPINA1, DYNLRB2, PRDM7, SYT15, PRG3, CEACAM5, KRT81, ZC3H11C,
SMIM32, PRR20G, REELD1, CENPVL2, GSTT4, CLEC10A, ROPN1B, PNLIPRP1, FRG2C, OR2D2, IL7R, VCX3A, IL12RB1, GRXCR1, FPR1, USH1G, P2RY6, CFHR3, FAM187B, PLEKHG7, LILRA6, ALB, CLDN9, LOC124901449, C9,
PGLYRP2, TACR2, TLR8, GOLGA7B, UROC1, ULBP2, CATSPER3, IL31RA, ITK, TXLNB, KRTAP4-9, SOWAHD, IL17REL, GNA15, ALDH3A1, HMGB4, KCNK7, CLEC1A, NOG, OR56A4, VAX2, VAX1, CEBPE, ALOX15B, TMIGD2,
TMIGD3, PHGR1, KCNC2, OR9Q1, LRRC32, EFCC1, CLDN34, NT5C1A, P2RX6, ALDH3B2, GABRR2, CGB2, C22orf42, C2CD4A, PCDHGA2, TIPE2, SULT2A1, KLF4, C2orf66, EBLN1, THTPA, NT5DC4, ZC3H12D, CXCR6, CTAGE1,
CPSF4L, CPA5, TPSAB1, STMND1, KCNJ15, TTC24, PADI1, CD3E, TEX38, RASGRF1, SLC17A3, OR14A2, ATP6V0D2, PTCRA, IL10RA, FGF10, RP1, MEIG1, AMPD1, ADGRF5, KCNA5, TTC36, TGM4, PPEF2, TMEM200B,
CHRDL2, GH1, TFF3, PDE5A, TMEM216, BICD1, MRPL21, PALLD, HECA, PRR14, EFEMP2, CRACR2A, FOXM1, SAMD14, MPV17, RAB3D, CYRIA, TYRO3, KISS1, BBS4, ZNF75A, RAB20, RWDD2B, RPS8, KCNE1,
IQCN, RGS2, DDX6, TFIP11, VEGFC, DCLK1, OST4, COIL, SLC39A7, LXN, STAT4, MAP3K15, BRPF3, DDX19A, RPL36AL, HSPA12A, PSTK, SYCE2, TBC1D1, IREB2, FMO1, CCDC78, IL4I1, ARL5C, ECT2,
PCDHGA12, GREM2, SNX14, MEI1, VWA7, TSEN15, TIAL1, CAVIN4, PER2, SIRT1, E2F1, GRK2, LRP12, AKIRIN1, AEBP1, ACBD6, ANKRD13D, CNTROB, GEMIN7, GGT1, PIGG, ENOSF1, OLFML3, SEC63, E2F7,
SET, TMEM50B, CYBRD1, PRPF38A, KCNK2, C10orf143, UBXN6

Decreased expression (108):
LCP1, FCRLB, ANKRD30BL, LYG2, PKP1, RICTOR, TFR2, HYPK, DENND6A, TIMP4, MSR1, MINK1, ZNF503, AQP6, PPBP, ROBO4, TMEM176A, FGF7, PRSS36, GNG8, AIPL1, SYCP2, SCARA5, CALR3, GJC2,
TEX29, CCNA1, C17orf114, AMH, PLCD4, CTXND1, LHFPL7, C4orf50, MROH5, P2RX1, ALPK2, ABCA9, TEX12, MEAF6, ANKRD37, KLHDC2, BTBD3, TPRKB, IKZF3, CLN5, TAB3, MACF1, EEF1G, CPAP, UNC119,
STXBP4, AGL, TXN2, AGBL4, SCOC, TIGD5, ARFGAP2, SDC3, FZD9, BHLHA15, NIT1, EDF1, SLCO3A1, JHY, ARHGAP8, CIMAP3, POU2F3, CA13, SLC27A2, CBLL1, LGR5, HCST, MTA1, MYL9, TTC13,
CCDC3, RAB40A, PROM2, CACYBP, TMEM229B, EID1, METTL1, XIRP2, SUFU, TOPORS, ERVH48-1, SEPTIN1, C21orf91, SEPSECS, RAB40B, CRB2, NFATC2IP, SEC24B, HADHB, SOWAHC, TECPR2, MYADM, MAPDA, CELSR3, IGF1,
VASN, ZFP3, SLA, HSD17B3, KDELR2, RNF4, PIP4K2B, ZNF878

Set: SP7
Sp7 transcription factor. This gene encodes a member of the Sp subfamily of Sp/XKLF transcription factors. Sp family proteins are sequence-specific DNA-binding proteins characterized by an amino-terminal trans-activation domain and three carboxy-terminal zinc finger motifs. This protein is a bone specific transcription factor and is required for osteoblast differentiation and bone formation.[provided by RefSeq, Jul 2010] (NCBI Entrez Gene Database, 121340)
